CCDC17
Homo sapiens, CM4AI KOLF21J CRISPRi Gene Perturbation Atlas, Harmonizome

Up-regulated genes (235):
DIO1, SCX, IGSF1, VCX3A, MANBAL, MS4A4A, GPR35, ZNF660, FAM107A, CARD18, CEL, SMC3, AMDHD1, PRRT4, PI16, SLC31A2, CCDC63, LILRB3, TTLL11, HCN2, LTBR, NTRK1, HPGDS, TEX35, GLOD5,
MR1, KISS1, ALDH3B1, PDCD1, ST3GAL5, NMUR1, TMPRSS11A, TOX3, SCRT2, TMPRSS15, LOC128125822, ASTL, CNTF, CSNK2A2IP, CYP11A1, TRMT10C, OR2T8, PEX19, OXGR1, ANKRD61, MYOCOS, PCDHGA3, PKP1, MS4A3, CCDC70,
SLC25A41, ZNF280A, CYP2A6, IL2RA, IRF8, SCNN1A, CASR, FUT3, DHH, BIN2, TTC22, UGT2A1, TEX46, ZNF217, ST6GALNAC1, HORMAD2, KLK11, PTPN20, PCDH8, FOLR2, SGCA, CEBPA, CHRFAM7A, CPNE4, MSMP,
BTN1A1, ARHGAP36, PSG1, FGF16, VCPKMT, LOC107986837, SCN10A, PRRT1B, H3C14, SERPINA11, BLOC1S4, MIS18BP1, GJB1, OR5A2, NLRP14, MANSC4, TPSD1, NR1I3, THTPA, HKDC1, DNTT, TBC1D1, CLNK, CYTH3, RBM34,
TMEM255A, PRDM12, PDZRN4, PRDM16, CCDC117, STON2, CHST13, CFAP99, NPIPB13, ADH6, SLC38A11, IL17D, ACTR3C, S100A1, BHLHA9, PROB1, VAX2, FANCL, SLC32A1, CCR3, CPB2, WFDC9, OAT, GK3, RGPD3,
ZDHHC20, NHLRC1, HTR1B, TMEM132E, ACTRT1, ZC3H12D, SLC22A5, MYO16, SLC5A8, ZNF534, OLFML1, KRT15, VSIG10L, TYW1B, GUCY2F, SERPINA6, LILRA4, CCR8, SCNN1D, SLC16A2, C7orf57, S100Z, CTAGE4, PCP2, GIP,
PCDHGB1, PCDHA6, KDM8, PYDC1, SERPINA10, NLRC4, SRGN, IL31RA, NXPE4, TPPP, ZNF541, CD22, ATP13A4, ORC4, DQX1, CGB7, PPP4R1, LRRC28, CYP4Z1, RGCC, ABLIM3, RBP4, LY6S, TUBA3D, C13orf46,
ZNF221, COL5A3, TBR1, HSPB9, DEGS2, DMAC2, IRX1, IMPG2, NME7, EBF2, LAP3, SGK2, TM9SF1, TMCO2, AKR1D1, NPIPA8, MAGIX, TGFBRAP1, MAGEA12, CTXN2, ZFR2, SLC6A18, ZNF575, FLI1, GOLGA8N,
MS4A1, TAF9B, IL12A, GP1BB, SLC2A13, GCAT, PRRX1, LRRC72, PDE2A, POLR2M, PNPLA7, TMEM45B, RFX6, FGF23, THSD8, CAMK1D, NPIPA7, B3GALT1, KLK2, LY6H, EFNA1, NKX6-1, B3GALT4, GGTA1, CDHR5,
HOXB3, LOC122539214, GAMT, CD5, KCNE3, TMEM139, MUC5AC, ACTA1, C10orf105, ACP4
